STK24 knockdown 96h HT29
Homo sapiens, Enrichr library L1000 Kinase and GPCR Perturbations

Set type: genes differentially expressed after knockdown, knockout, mutation or overexpression of the named gene
Resource: https://clue.io/

Up-regulated or higher (300):
ABO, ACBD4, ADGRE3, ADGRF1, ADORA1, AFG2B, ALDOAP2, ALK, AMBRA1, ANGPT4, ANKH, APOE, ARFGAP2, ARHGEF15, ARHGEF2, ASIC3, ASIC4, ATF6B, ATG10, AURKC, B3GNT4, BAZ2A, BBLN, BCKDHA, BICDL1,
BTN2A3P, C22orf31, C2CD2, CABP5, CCT8L2, CDC25C, CDK13, CDK5, CDKL5, CELSR3, CFAP70, CHD8, CHML, CHRD, CHRNA2, CLDN14, COQ8A, COX10, CPN2, CTIF, CYP2A13, CYP2C19, CYP2F1, CYP3A43, DALRD3,
DLK2, DNAAF8, DNAJC16, DNAJC4, DNTTIP2, DRICH1, EBNA1BP2, ECSIT, EEF1A1, ELL, ELOVL5, EPOR, ESRRA, EVI5, EXTL3, EYA3, FAM184A, FBXW10B, FH, FLJ20712, FLT4, FOXE3, FOXP3, FRMD4A, FRMD8,
FRMPD4, FSTL4, GJA9, GLP1R, GNL3LP1, GOLGA1, GPR27, GPR31, GPT, GRIK1, GRIN2C, H2AC4, H2BC13, HLA-DRB6, HOXA10, HOXA5, HOXA6, HOXD9, HRH2, HS2ST1, IGHG1, IGLV6-57, IGSF9B, IL19, IL22,
INO80B, IPO9, IPPK, IQSEC3, ISOC2, KCNA10, KCNC3, KCNJ14, KDSR, KHDC4, KHDRBS1, KIR3DX1, KLHDC10, KRT37, LAMTOR2, LCAT, LDAH, LETM1, LGALS4, LILRA6, LILRB3, LINC00652, LINC01711, LOC100129250, LOC100130741,
LOC100131510, LOC100134713, LOC100507009, LOC145678, LOC157562, LOC400084, LOC79999, LRRN2, LTB4R, MADD, MAN1A2, MAP2K5, MAP3K12, MAPK11, MAS1, MBL1P, MC1R, MCM3AP, MCPH1, METTL17, MFAP3, MKRN3, MMP1, MPG, MRM1,
MRM2, MRPL20, MRPL34, MST1, MST1L, MUC8, MYBPC3, MYCNOS, MYO7A, NAT9, NDUFS3, NELFA, NEUROD4, NEUROD6, NGFR, NOS3, NOTCH1, NPAT, NUP133, NUP188, NUP205, OGG1, OLFM1, ONECUT1, OR5I1,
P2RX3, PARD6A, PCGF3, PDHX, PEX12, PFKFB2, PHF7, PHLDB1, PIN1P1, PKD1L1-AS1, PKD2L1, PLCH2, PLD2, PLPPR2, POP1, PPAN, PRR3, PRY, PTCD2, PUM1, QSER1, RAC2, RAD54L2, RASGRF1, RBM17,
RFC1, RFX3, RHO, ROS1, RPGRIP1, RPL17, RPL18, RPL21, RPL37, RPL7A, RPLP0, RPS10, RPS13, RPS14, RPS18, RPS19, RPS28, RPS3, RPS4X, RPS6, RRP8, RTEL1, S100A13, S100A5, SCAND1,
SCN10A, SCN2B, SCTR, SEMA4F, SERPINA10, SETDB1, SFRP5, SH3GL3, SIGLEC7, SIRT4, SIX6, SLC12A4, SLC15A1, SLC19A4P, SLC22A14, SLC22A17, SLC24A1, SLC35E2A, SLC49A3, SLC5A4, SMAD5-AS1, SNCG, SNU13, SOCS3, SPHK2,
SPTBN2, ST6GALNAC4, STXBP2, SYF2, SYT2, TAAR5, TAS2R4, TBC1D29P, TECTA, TEDAR, TIMP2, TMEM151B, TMEM208, TNKS, TNXB, TOX4, TRAP1, TRAPPC3, TRGV5, TRIM44, TRIM48, TRIM66, TSPY1, TTC21B, TTC23,
TTLL4, TXN2, TXNL4B, TXNRD2, URB1, USP19, UTP20, VPS13D, VPS39, VWA1, WDCP, WDR74, WDR77, WNT8B, ZBTB5, ZCCHC4, ZIM2, ZKSCAN5, ZNF197, ZNF235, ZNF324B, ZNF419, ZNF444, ZNF507, ZP2

Down-regulated or lower (300):
TUBB4A, PRMT2, ZNF442, SQSTM1, OPRM1, H4C2, SOX1, HMGB1, CRISP1, TLE1, RIPK1, HECA, GPR135, PUF60, DYNC2I1, TMEM109, MTSS2, SAP30L, HS3ST3B1, HAVCR1, MAST2, GSDMD, NXPH4, MTMR10, COLQ,
LARP7, SYCE1L, AGFG2, CMKLR2, LRIT1, PIK3R2, DYM, MALT1, PSORS1C1, HNRNPA3P1, XCR1, CYRIB, KNL1, MGC13053, WASHC5, TRPM8, PAX4, RRH, MCF2L2, CSK, SLCO1A2, MDM2, GTF2A1, PLSCR2, TRPC3,
GABRR1, ABL2, USP12, SLC9A3, PRKAA2, TNR, SNX3, H2AX, RMND5B, PRLH, BTBD18, ZNF391, IL36A, DDR1-DT, OR7A17, KCNQ4, TACR1, WDR47, SEC14L3, RPL3L, OPN1SW, BTC, NF2, DLGAP1, CFAP46,
RIPPLY3, DPY19L1P1, NME8, BLVRA, PADI4, QPCTL, CHRNE, LOC1720, UBAP2L, UPF2, GCM2, RPL13A, UNC45A, FOXD3, BFSP1, CACNA1I, KIF2C, LRP2BP, INPP4B, HTR4, IL12A, OR2J3, RPE65, MYO7B, CDC20,
RUNX2, CDK2, ILRUN, NMBR, MUS81, CFAP68, SSTR1, HUS1, TCP11L1, CADPS, EDDM3A, CATSPERG, OR3A2, PRKN, LOC100131298, ISOC1, TRPC7, BIRC5, ANXA13, BPY2, FOXD2, WNT1, RBM34, CDC25A, MSH6,
ULK4, SLC25A31, RPS2P45, PPP1R2C, LY9, ZCCHC14, DRD3, SPRED2, ADAM22, SAFB, PCDH11Y, KLF12, OR7A10, UBE2D3, NAA60, GNAT3, FAM13C, COQ7, MATR3, SPTA1, USH2A, FAM224A, CEP97, ZNF254, KRT33A,
USP22, PRO2964, IFNA8, IL10, CLCA3P, SBNO1, PSMC3IP, H2AC15, TAPT1, PBOV1, DNMT3L, ING2, APAF1, ADAM7, G3BP1, SGF29, DNAI4, SPATA6L, NIN, PLEKHS1, KRTAP2-4, PAX9, CCDC30, PARD6B, TSBP1,
CCNK, SENP5, NPHP1, POU1F1, ZNF674, PVT1, HOXB8, NUSAP1, NPY2R, ITGB1, COL19A1, FAM186A, LOC729164, KLHL36, EDA, DELEC1, PURG, IMPG1, MDC1, VPS53, NUP62CL, PCDHGC3, CGGBP1, LDB1, C22orf46P,
CNGB1, TSSK1B, HESX1, CD160, RPS3A, TRAIP, HSD17B11, SLC14A2, TP53AIP1, DCAKD, ADGB, USP53, ESPL1, ATXN7L1, SOCS7, SH2D3C, NOX3, HTATSF1, CEP135, LBR, MTNR1A, GRTP1, OTUD7B, STAT2, KHDC1L,
PYHIN1, SEMA3D, CDYL, ZNF44, TRAF3IP2, ACTR2, AKIRIN2-AS1, GATA2, PHC3, MAP2K7, RBBP4, LOC51145, FSHR, GPR25, SUGP1, BLTP3B, LINC00837, CFAP74, CDC14A, TMC7, FAM204A, TCERG1, DYRK1B, HNF4G, OR7C1,
LOC100287483, ATXN3, RBMY2FP, ST3GAL4, PRSS23, CYLD, CAPN10, HTR1D, XRCC6, P2RY1, PSG1, HPS1, MTRF1L, SMAD6, PPP1R3A, JPT2, CYLC2, DOCK5, NEK1, ZIC4, VSIG10, AP4E1, IFNA1, ZNF695, RPS24,
RPS23, TEX41, SDHB, CRTC1, FLJ21369, ZNF471, NOCT, HNRNPU, HEXA-AS1, ARSB, TNK2, VENTXP1, TMOD2, BAIAP2L2, GRIP1, MAGEC3, ZNF460, SLC25A30, HMGB3P1, KRT84, GOLGA8G, ACOXL, IL6R, CDH20, EEF1E1
